CPC005 PC3 6H-dilazep dihydrochloride-10.0
Homo sapiens, Enrichr library LINCS L1000 Chem Pert

Set type: genes differentially expressed after treatment with a drug or compound
Resource: https://clue.io/

Up-regulated or higher (25):
- ADGRL4 (adhesion G protein-coupled receptor L4)
- AKAP13 (A-kinase anchoring protein 13)
- ANKRD26 (ankyrin repeat domain 26)
- APOC4 (apolipoprotein C4)
- APOE (apolipoprotein E)
- ASGR2 (asialoglycoprotein receptor 2)
- B9D2 (B9 domain containing 2)
- CCND2 (cyclin D2)
- CEP104 (centrosomal protein 104)
- DAG1 (dystroglycan 1)
- DRD1 (dopamine receptor D1)
- H2BC4 (H2B clustered histone 4)
- INKA2 (inka box actin regulator 2)
- NOTCH1 (notch receptor 1)
- ODR4 (odr-4 GPCR localization factor homolog)
- P4HA2 (prolyl 4-hydroxylase subunit alpha 2)
- STAMBP (STAM binding protein)
- ZNF783 (zinc finger protein 783)
- ZNF91 (zinc finger protein 91)
- ZNHIT2 (zinc finger HIT-type containing 2)
- ZNHIT6 (zinc finger HIT-type containing 6)
- ZSCAN12 (zinc finger and SCAN domain containing 12)
- ZSCAN16 (zinc finger and SCAN domain containing 16)
- ZYX (zyxin)
- ZZEF1 (zinc finger ZZ-type and EF-hand domain containing 1)

Down-regulated or lower (36):
TBC1D9, DYRK1B, REEP4, HOXB8, FOXG1, CDK10, NPEPL1, TBC1D1, RPA1, TBC1D31, SPAG7, ATP2C1, EZH2, BSPRY, DPYSL4, RPL18, CCHCR1, IGFALS, KBTBD2, RREB1, LOC339290, IFNA2, AGER, TSPAN6, ADAMTS8,
IL21R, RAE1, DTNA, NQO2, ARID4B, SNHG20, CALM1, SOX11, CRB1, IGF2R, CREB3L1
